# Rbm15 KO mouse GSE12628 sample 1013

Organism: Mus musculus
Source: Enrichr library Gene Perturbations from GEO
Set type: genes differentially expressed after knockdown, knockout, mutation or overexpression of the named gene
Resource: http://www.ncbi.nlm.nih.gov/geo/

Up-regulated or higher (296):
1700123O20Rik, Abcg1, Acot1, Acta2, Akap12, Aldh1b1, Alkbh5, Alpk3, Apobec2, Arf6, Arhgap39, Armh4, Asns, Asnsd1, Atp6v0e, B3GNT1, Basp1, BC094435, Bcl11a, Bcl9, Bex4, Bnip3, Brd1, Btg1, Calu,
Casq1, Cbx6, Cdc34, Cdkn1c, Ckap4, Ckb, Clu, Cnn2, Col4a2, Cops9, Cox19, Cox6a1, Cox7a2l, Crip1, Cst3, Cstb, Dab2ip, Dag1, Ddc, Ddx42, Degs1, Dlgap4, Dusp16, Eef1a1, Eef1b2,
Eef1g, Eef2, Egln1, Egr1, Eif4b, Emc6, Eno1b, Erdr1x, Erh, Extl3, Fam162a, Farp1, Fem1b, Fen1, Fkbp9, Fstl1, Furin, Gab1, Gas5, Gask1b, Gfer, Glb1, Glul, Gm10268, Gm10335,
Gm10401, Gm10709, Gm12191, Gm12508, Gm16374, Gm19579, Gm2897, Gm2a, Gm3373, Gm4076, Gm5643, Gm6793, Gm7536, Golm1, Gpc3, Gpc4, Gpx3, Grn, Grpel1, Gyg1, Hba-a2, Hbb-b1, Hk2, Hmox2, Hsp90aa1,
Hsp90ab1, Ints6, Irs1, Jund, Kbtbd2, Kctd10, Klhl9, Kmt5a, Krcc1, Lamp1, Larp1, Lbh, Limd1, Litaf, LOC100044627, LOC100503055, LOC630855, Macf1, Maged1, Map4k3, Marcks, Marcksl1, Mast2, Maz, Mdk,
Med7, Mesd, Mest, Mfhas1, Mien1, Mki67, Mkks, Mlec, Morc4, Morf4l1-ps1, Mrfap1, Mrpl34, Mrpl36, Mrpl43, Mrps6, Mrps7, Mthfd2, Mtres1, Myl4, Myl6, Myl9, Myocd, Naa30, Naca, Nap1l1,
Nav2, Nck2, Ndufaf1, Nedd4, Nenf, Nfil3, Nhsl1, Nop10, Npm1, Nppa, Nt5dc2, Nudt19, Nudt7, Nxt1, Opn3, Oser1, Pabpc1, Pabpc4, Paqr4, Parm1, Pdcd4, Pdpn, Pdzrn3, Peg3, Pex13,
Pex39, Pgam1, Pgap4, Pgp, Phgdh, Plcl2, Plekho1, Polr2l, Popdc3, Ppp1r14b, Ppp4r2, Prickle1, Prmt6, Psat1, Qrich1, Rab11b, Rab5if, Rab9, Rack1, Ralb, Rbm3, Rbmxl1, Rcn1, Rere, Rexo1,
Ripor2, Rnf145, Rnf38, Robo1, Rpl10, Rpl13, Rpl13a, Rpl14, Rpl14-ps1, Rpl15, Rpl17-ps10, Rpl17-ps9, Rpl22, Rpl23, Rpl23a, Rpl28, Rpl31, Rpl35a, Rpl36al, Rpl36a, Rpl39, Rpl4, Rpl5, Rpl6, Rplp0, Rplp1,
Rps12, Rps14, Rps15a, Rps18-ps6, Rps21, Rps23, Rps24, Rps25, Rps26, Rps27rt, Rps28, Rps3, Rps3a1, Rps5, Rps6-ps4, Rps7, Rreb1, Sec16a, Selenoh, Senp3, Sfr1, Siah1a, Sipa1l2, Ski, Slc25a51,
Slc2a1, Slc3a2, Slit2, Smpd1, Snhg5, Snhg6, Snhg8, Snrpd3, Snrpg, Sod1, Spats2, Spon1, Sppl3, Spsb4, Srp19, Stt3b, Tab2, Tcf20, Tcn2, Tex2, Thap12, Timcc, Tmeff1, Tmsb4x, Tnnt1,
Tpp1, Trap1, Trappc2l, Trib2, Trim32, Tubb2b, Tubb5, Ube2v1, Uba52, Uqcc3, Usp10, Utp3, Vash2, Vasn, Vcan, Xirp1, Ythdf1, Ythdf2, Ywhah, Zbed4

Down-regulated or lower (304):
Ifitm2 Pdhb Uqcrc2 Lpl Cox7a1 Hint3 Ptcd3 Cav1 Vwf Uxt Slc25a13 Isg20 Ap2m1 Ndufa9 Hmgcs1 Ndufv2 Ttn Kdg4 Oxct1 Mpc1 S100a8 Fis1 Gstp1 Ndufb6 Ndufc1
Fga Fabp1 Kcne1 LOC100505168 Pzp2 Fgb Tnnc1 Psmc2 Tmem71 Rbp4 Lyve1 1200015M12Rik Ndufa11 Rpp21 Fyco1 Ly6c1 S100a9 Aifm1 Ndufb7 Hagh Dbi Smpx Hint2 Socs2 Ndufb11
Sucla2 Atp5f1b Mlf1 Fh1 Ndufb8 Perp Ccn2 Macrod1 Ddt Rnf181 Dlat C3 Mdh2 Mettl22 Ndufa8 Gsta4 Ubl7 Znhit1 Rbm15 Cyc1 Eno3 Fabp4 Cox6a2 Mpc2 Acyp2
Uqcrb Suclg1 Dpt Tle5 Art3 Bhmt Acaa2 Cd34 Rasl11b Cst9 Alb Apcs Slc43a3 Serpina1c Ndufs6 Scd1 Ndufa13 Gfm1 S100a1 Sdha Pygb Ppa1 Trf Psmc3 Uba1
Tmem234 Sgf29 Ech1 Exoc6 Prdx5 Arfgap1 Arl3 Apoh Csrp3 Mapre2 Idh2 Myom1 Col15a1 Ndufs2 E430024C06RIK Igfbp5 Mrps15 Gm10221 Acadvl Dusp1 Pttg1 Ndufv1 Ldb3 Ptgds Ankrd1
Itih4 Ndufs7 Postn Ndufab1 Ephx2 Htra1 Aldh1a2 Ndufb4 Eif3g Slc25a3 Tmem126a Flot1 Afg1l 1200016E24RIK Cavin4 Atp5f1d Fabp5 Ahsg Ubac1 Apoa2 Ndufs8 Coq6 Mb Asb11 Immp1l
H2ac25 Apoa1 Tprg1l Abcc9 Mccc1 Ndufa5 Ndufb10 Plac9 Pcmt1 Cct7 Ckmt2 Psmd12 Ndufs5 Mt2 Ndufs3 Kng1 Lgals9 B2m Tmem147 Snx17 H2bc4 Ambp Mrpl47 Nfkbia Pcna
Cycs Sod2 Tek Pam16 Rcan2 Fbp1 Sdhb Aldob Ndufa1 Fabp3 Pink1 Idi1 Ifitm3 Rgn Serpinb6b Tnni1 Adrm1 Edf1 Ttr Sfxn3 Gimap4 Ndufa6 Nrap Adh1 Ngp
Smdt1 Mrpl18 Tcta Eno2 Atp5f1e Idh1 Gng11 Ndufb3 Copz2 Igfbp7 Myl7 Phyh Kcnq1 Col5a2 Pttg1ip Myoz2 Akr1b1 Pkm Pygm Acadm Actn2 Rexo2 Alas1 Acot13 Fhl2
Map1lc3a Ckm Serpina1a Msmo1 Ndufa2 Gc Ctla2a Acadl 3930401B19Rik Fgg Atp5me Myh6 Atp5pb Mybpc3 Eci2 Dhcr7 Acat1 Fxyd1 Emc2 Mfn1 Coq9 Gabarapl2 Arln Cryab Ndrg4
Grb14 Tspan13 Tnni3 Igfbp1 Stfa3 Ifi27l2a Ca2 Uqcrc1 Acat2 Mrpl30 Atp5pf Ndufs1 Cox20 Cox8b Cyp51 Pcyt2 Cpa1 Fam174b Atp6v1e1 Apoc1 Cps1 Ogdh Idh3g Mrps35 Dlk1
Gypc Pmp22 Myl1 Cisd1 Tpm4 Fdx1 Mrpl39 Ndufa10 Pfkm Etfb Lama2 Atp5mf Trp53inp2 Ndufb9 Ndufb2 H1f2 Eci1 Serpinc1 Dad1 Ly6a Col6a2 Rsad2 Ppif Vdac2 Cyb5a
Ubr5 Trim17 Atp5mc1 S100a6

Study: GSE12628
